Organism: Homo sapiens
Source: Harmonizome dataset Carcinogenome Chemical Perturbation Carcinogenicity Signatures
Set type: small molecule perturbation
Association: gene-small molecule perturbation associations by differential expression of gene following small molecule perturbation
Measurement: gene expression by L1000 assay

Increased expression (33):
DLK1 PACSIN3 MAMLD1 RELB ARID5B CHN1 QTRT2 CCL18 TRAF3 LSM6 CERK WDR37 SETD1A FAM171A1 AREL1 NFKB1 TET3 ELAC2 SOCS5 SPAG1 TOMM34 CCNO ARMCX5 CTDP1 POLR2M
CCNF USP6NL TIMP1 ADGRA3 AGO2 TSC22D1 ZNF532 POLR1D

Decreased expression (20):
- LYPLA1 (lysophospholipase 1)
- CDC20 (cell division cycle 20)
- ZNF136 (zinc finger protein 136)
- RAP2A (RAP2A, member of RAS oncogene family)
- S100A8 (S100 calcium binding protein A8)
- MRPL15 (mitochondrial ribosomal protein L15)
- CORO1C (coronin 1C)
- SCIN (scinderin)
- GPX3 (glutathione peroxidase 3)
- CXCL14 (C-X-C motif chemokine ligand 14)
- CBR1 (carbonyl reductase 1)
- PLXDC2 (plexin domain containing 2)
- SREK1IP1 (SREK1 interacting protein 1)
- KCNK10 (potassium two pore domain channel subfamily K member 10)
- MTMR12 (myotubularin related protein 12)
- PLK2 (polo like kinase 2)
- STAB1 (stabilin 1)
- CYBA (cytochrome b-245 alpha chain)
- LASP1 (LIM and SH3 protein 1)
- HAMP (hepcidin antimicrobial peptide)

Gene set: CRCGN015_MCF10A_48H:O23
acetamide 35.0 um perturbation at 48 h in MCF10A (Carcinogenome)
